Organism: Homo sapiens
Source: Enrichr library LINCS L1000 Chem Pert
Set type: genes differentially expressed after treatment with a drug or compound
Resource: https://clue.io/

Up-regulated or higher (157):
ZNF83 ATG9A GNL3L ANXA2P1 HEBP1 DHRS9 CDKN1C ABCE1 ASMTL H2BC8 FOXC2 ABCA5 HTR5A BHLHE40 ZWINT CDC40 ANGEL2 DDB2 APEH ESR1 MYO1F AMACR CFH IL16 MIA2
ARPC2 HLF ASIC2 ERAP1 CAV2 CREB3L1 VWA7 ITGAE ANK1 IFT122 KCNK7 FCGR2C AP1M2 BNC2 ARHGEF3 ING1 PTPRO CAPZA2 PTK2B CEP68 OGT CAV1 CDKN2A ELK1 NUP214
LIG3 BNIP3 ABCA6 BBIP1 ACAA2 TCERG1 ENSA HS2ST1 FRMPD1 UBQLN2 FOXL1 ADRA1A DDIT4 DUSP22 BAIAP2 GMFB NUP133 FBXO24 GATA1 GADD45B ASCL3 OR10J1 TCP11L1 INF2 ADCY9
ACSF2 CNOT4 GAPDH AKR1C3 PPP2R5D CALU CALM1 GOLGA2 FDFT1 DKK3 HLTF CSF2 ENDOU DCAF7 FZD3 INPP5D CLN8 ABCF2 ATXN2L PRKAG2 NFKBIA ASCL1 GDF10 FERMT2 ALDOA
FGF5 ADH5 RAC2 NPM1 LMO4 FAH ADAMTS7 ECH1 CCR9 LAP3 NR1H2 DR1 ETV2 IL21R TAF1A PTPN22 EDEM3 CLU PNP APBB2 ADCYAP1 CCL19 CEP83 KIRREL1 ACSBG1
FAM30A PCK2 ATP2B1 XRCC4 NOX4 RPAP1 PROS1 CYLD TM9SF2 DCTD SH3BP5 GABRB3 ZNF821 APOE DTL RAD50 ARHGAP11A CFLAR DCAF11 HRC DEXI VAMP3 PPIL2 CAPG CLEC1B
COQ8A KCNK5 MRPL15 TMEM59L ALDH9A1 CCL18 HSPA13

Down-regulated or lower (243):
ARHGDIB, CDKL5, ANXA3, CLDN9, HOXC4, GMPR2, CHFR, JMJD6, EIF4EBP1, CDH18, ASB1, CACNG2, WASF3, CD84, ARSB, USP7, ADAM5, HMGCS1, ARIH2, CCNC, BCKDHB, CYP51A1, PSME2, RAB31, GPX7,
AGK, DUSP4, C7, CDC16, RPN1, CNOT4, CCDC33, CHRNA4, GNAO1, GNAS, CD6, BCAR3, CDHR5, ARF1, CETP, TIMM17B, DNASE2, CPA2, SMNDC1, BTN3A1, CHKA, ANKLE2, AMBRA1, FUT2, CNTLN,
GMIP, CKLF, CDC42EP3, CENPA, FOLH1, FRAT2, TACC2, TAOK2, C8orf44, TENT5A, CASP10, PRUNE1, AMD1, COASY, ATP6AP2, ANKRD2, H2AC4, AMH, COX6A1, GPM6A, TRIB1, ASTN1, CLTC, FRAT1, NRAS,
PTPN21, EED, H2BC5, FLAD1, BACH1, PTPRC, ACTA1, GUCY1A2, ELOVL1, HROB, CLEC5A, H2AC8, BCL6, CD209, COX5B, GRK3, EGFR, ELMO1, EIF3H, DLX4, EIF4G1, CIITA, ERG28, FERMT2, GRIA2,
COL5A1, ANKRD13C-DT, ANXA5, GADD45GIP1, MRM2, E2F3, CENPC, ADSS2, APPBP2, H2BC9, HPCA, DDR1, ARL1, ADCY1, GSTA1, COA1, KHDC4, GNPDA1, COCH, ALOX12B, GIP, GOLGA7, ARHGAP26, UBE3C, PATJ,
ANKRD27, CRISP3, GPR25, CRK, DAXX, BABAM2, HAMP, C2CD2, GPATCH3, ASNS, GAS7, CHI3L1, GABRG2, FXYD3, UFM1, AGGF1, GRID2, PAFAH1B3, GPX3, CIC, STAT5B, ERI2, CYP2C9, ANKRD12, PIP4K2B,
GTF2A1, SNCA, ADGRE3, DDOST, BAD, ATP6V1D, GABBR2, CRYBB1, CD47, ANK2, ELF5, ATP5MJ, TFDP1, CD86, ASAP3, ANKHD1, ALOX12, LSR, NENF, ZC2HC1C, CHST3, COL4A6, GML, DCAKD, GK,
TIMM10B, ARMC8, FGFR2, AAK1, IKBKE, H2AC6, LRRC41, GABRA5, TRAM2, PPP1R13B, HARS2, RPL39L, FN1, AASDHPPT, APAF1, FGF18, ARHGEF10, HNRNPC, CACNG1, ARHGEF40, GNB3, CES3, DIO2, CD7, MYL9,
H2AZ2, ATP6V0A1, OXLD1, ACTR5, MACF1, CHD9, ACTB, P2RY14, CNIH1, GFI1B, ADRB2, ABHD2, GDF2, FUBP1, ACOT13, CPA4, PEX11A, GJB5, HGF, IL1B, DEGS1, KIFBP, DHX9, SACK1E, FIRRM,
ANKRD36BP2, AGXT, DNAJC4, GPLD1, EFCAB14, TRIB3, TNIP1, GUCA2B, DBN1, PGGHG, ATP8B4, CLTCL1, GORASP2, GABPB1, FLNB, ABHD8, ATM, CALR

Gene list: CPC017 MCF7 24H-diphenyleneiodonium chloride-10.0
